Set: TSC1
Species: Homo sapiens
Database: Harmonizome dataset CM4AI KOLF21J CRISPRi Gene Perturbation Atlas
Description: tuberous sclerosis 1. This gene encodes a growth inhibitory protein thought to play a role in the stabilization of tuberin. Mutations in this gene have been associated with tuberous sclerosis. Alternative splicing results in multiple transcript variants. [provided by RefSeq, Jun 2009] (NCBI Entrez Gene Database, 7248)
Set type: gene perturbation
Association: gene-gene perturbation associations by differential expression of gene A following perturbation of gene B
Measurement: gene expression by RNA-seq

Increased expression (290):
TMEM31, TERB1, ARMCX5-GPRASP2, IRF7, DYNLL1, ZFP3, TTC36, PECAM1, LY96, TENT5D, GTSF1, CSP2, DCAF4L1, FGF21, RGS11, ABCC2, TNR, TMPRSS5, TMEM233, KCNJ13, MINDY4B, GTF2A1L, TCAF2, LY6K, UBE2U,
SP7, MAGIX, LYVE1, MS4A5, SLC30A4, MUSK, ADH1A, ASPA, ABCA8, GPR21, TAF1L, PTH2, ADAMTSL5, PHYHIPL, OXT, ATOH7, LGALS2, CHRNB4, SLC10A6, ISM2, RNASE6, FOXN4, C9orf43, LRRC61, NPIPA8,
ADAT3, TPSD1, NOTUM, UGT1A10, SLC10A5, EDDM3A, IQCF1, TMPRSS7, OR6F1, GMNC, EBI3, SLC9A2, ITK, CLDN9, PCDHB11, SLC35D3, FOXD4, C7orf57, PVRIG, PGA5, OOSP1, GJD2, PIWIL1, GZMM, NHLRC1,
SPATA31F1, CYP3A4, MSX2, CATSPER3, CBLN2, OLAH, CREB3L3, PIGR, GJA3, CYP2E1, CX3CL1, FGL1, HORMAD1, CASP5, CASP4, STRIP2, SIRPB1, SH2D7, PCDHGC5, SLC46A3, COX4I2, SLFN11, CD5, STARD6, FMR1NB,
MAP3K7CL, COLEC10, SLC26A4, ADGRE3, OR2J3, SPDEF, ERMN, MAB21L1, GABRR3, POU2AF1, FIBIN, ENTPD3, NUPR1, SHISA8, SLC6A2, ARMH2, PSKH2, NIPAL4, MBOAT4, NPPA, LORICRIN, ZNF703, ZNF541, RTL9, CALHM5,
PTGIR, ATP5MGL, P2RX3, KLK11, IGIP, MAP3K4-AS1, RAB6C, KCNA7, SAP30, LRRC8C-DT, TMEM255A, BTG4, DDIT4, NYX, CLEC1A, TEX12, ZNF843, SPATA9, SMIM31, PRR35, CTXN2, PRSS37, CTSS, LHX2, ITGAL,
SP100, ABCA13, RHCG, FGF18, POTEJ, GGN, CEACAM20, PNMT, SOX30, MT1A, GBP4, CD8B, FRMPD1, PADI6, ACKR3, PRXL2C, AGR2, ROPN1L, CLEC2A, SPINT4, MCHR2, CACNG3, ZMYND15, HSPB9, FCAR,
NLRP9, EPOP, POSTN, ANHX, GIPC3, CCND2, PLEKHH2, CDKN3, C17orf113, C7orf25, PRDM1, OLFML1, FDXR, EDC4, MBD2, SIVA1, MANF, MICOS10, NHSL1, CENPVL3, C3orf62, PLAGL2, BNIP1, SGPL1, POC1A,
STK11IP, SLC7A11, TSEN15, IGF2R, ZNF766, IQCB1, BORCS5, COG3, WIPF2, EFNA1, CBLN1, VPS37D, MRPL50, ZNF770, PID1, CCM2, LEMD2, SLC38A4, KRT10, CNTD1, GSG1, MRPS23, DERPC, MYZAP, SLC24A2,
UBL4A, JDP2, SYT2, E2F3, MRPL18, CXCR5, CCDC92, TSBP1, SMCO4, SLC25A28, HMGN3, PBLD, ESF1, COX10, DPF1, URI1, PRIMA1, SLC16A13, HSD11B1L, SLC35A4, XBP1, ZNF185, DNAJB1, PLEKHG4B, JPT1,
HMGN2, INSIG1, XKR8, SYNJ1, ELOVL6, ARAP1, IFI27, SWI5, CCDC73, TESK1, GON7, CNNM1, POLR2J, TMEM64, PLEKHB2, KNSTRN, CCDC191, TMEM52, GNA13, ERI1, OSBPL9, PFKFB4, NGDN, DTX4, TECPR2,
HNRNPLL, UPF2, HINT3, KLHL34, CLUL1, MICAL2, TUBA4B, P2RY11, HSD3B7, ANKRD61, ARMCX6, HAUS7, TRAF5, SLC1A5, CTH

Decreased expression (170):
ACSS1, PCDHB9, OVCH1, MICALL2, EEF1A1, CYP3A7, GABRR2, TLR7, SLC25A41, HCLS1, IL1A, ITPKA, MC1R, THPO, SMTNL1, FOXP2, PKD2, LURAP1L, ZNF385C, POF1B, HLF, PKHD1L1, PIGH, MAPK11, SLC4A9,
MAGEB17, NRXN1, TGM1, EXT2, TIE1, GRAPL, H2AC13, KRTAP13-4, SLA, CCDC78, LDLRAD2, PFN4, TCAP, UPK1B, GCNT2, TF, MST1R, MSANTD7, ABLIM3, PFKFB3, PROS1, PRELID2, ZNF548, ALDH6A1, CBX7,
GLDN, SIK1, PRRX2, LARGE1, H4C6, KAT7, MIGA2, GPATCH8, KCNIP4, HK1, HSD17B4, PEAK1, RFX4, CYP2C18, TUBA8, XTBD1, SPATA32, NRXN3, OTX1, SSC5D, A2ML1, HK2, NDEL1, ZNF77, JAKMIP3,
SLC4A3, TMEM204, PPEF1, CD24, RHOD, REXO1, RPL22, TEKTIP1, C2CD4D, C9orf85, ZNF439, SINHCAF, SLC25A6, RPS28, TMEM187, NSRP1, NR4A2, GPER1, ACTG1, TNRC18, ATP6AP2, ZNF853, RPL38, QTMAN, ANKDD1A,
CD72, FAM89A, MYH11, FAM163B, AOAH, ZNF12, DHRS3, JADE1, RPS20, NGLY1, KIF18B, ATP7A, OPCML, EEF1D, XNDC1N, CCNL2, CBR4, RPLP1, RPS8, EPS15L1, KLF10, RPL23, ASIC2, ATP7B, IDO1,
COX17, RPS6, ZNF331, PACRGL, MGMT, RPL10, ESRP1, TUBB2B, PSMB3, CADM2, HCFC1, SLC19A3, DLG1, RPS13, RPS6KA2, SNURF, MSH5, RPS9, NBR1, HERC6, FAHD2A, KIF14, RPL12, SGTB, CLDN4,
HTR7, ALDH7A1, RPL18A, ZFPL1, ELP1, SUSD6, CNTN1, TICAM2, NIPBL, UHMK1, ANAPC10, GCH1, FRMD4A, MTERF2, OSBPL10, LPL, ADCY1, HARS2, SERPING1, ITSN1
